Abemaciclib_A-427
Homo sapiens, Harmonizome dataset Tahoe Therapeutics Tahoe 100M Perturbation Atlas

Abemaciclib perturbation in A-427 cell line (Tahoe Therapeutics)

Set type: drug perturbation
Association: gene-drug perturbation associations by differential expression of gene following drug perturbation
Measurement: gene expression by RNA-seq

Increased expression (100):
- SCD (stearoyl-CoA desaturase)
- GAPDH (glyceraldehyde-3-phosphate dehydrogenase)
- HSP90AB1 (heat shock protein 90 alpha family class B member 1)
- HSP90AA1 (heat shock protein 90 alpha family class A member 1)
- RAB7A (RAB7A, member RAS oncogene family)
- INTS6 (integrator complex subunit 6)
- PIK3R3 (phosphoinositide-3-kinase regulatory subunit 3)
- JMJD1C (jumonji domain containing 1C)
- ANKRD17 (ankyrin repeat domain 17)
- ADIPOR2 (adiponectin receptor 2)
- DIP2B (DIP2 acetate--CoA ligase B (putative))
- STARD4 (StAR related lipid transfer domain containing 4)
- SEMA3C (semaphorin 3C)
- PEG10 (paternally expressed 10)
- CAMKMT (calmodulin-lysine N-methyltransferase)
- CDH12 (cadherin 12)
- HSPD1 (heat shock protein family D (Hsp60) member 1)
- BRD2 (bromodomain containing 2)
- RAB10 (RAB10, member RAS oncogene family)
- PHC3 (polyhomeotic homolog 3)
- KDM2A (lysine demethylase 2A)
- ERO1A (endoplasmic reticulum oxidoreductase 1 alpha)
- RCOR1 (REST corepressor 1)
- SERTAD2 (SERTA domain containing 2)
- ANK2 (ankyrin 2)
- AGO3 (argonaute RISC catalytic component 3)
- NR2F1 (nuclear receptor subfamily 2 group F member 1)
- USP15 (ubiquitin specific peptidase 15)
- HSPA8 (heat shock protein family A (Hsp70) member 8)
- VMP1 (vacuole membrane protein 1)
- EPHA6 (EPH receptor A6)
- P4HB (prolyl 4-hydroxylase subunit beta)
- LRPPRC (leucine rich pentatricopeptide repeat containing)
- INTS4 (integrator complex subunit 4)
- ASH1L (ASH1 like histone lysine methyltransferase)
- GPHN (gephyrin)
- KIF21A (kinesin family member 21A)
- SLC9A1 (solute carrier family 9 member A1)
- P4HA1 (prolyl 4-hydroxylase subunit alpha 1)
- DDIT3 (DNA damage inducible transcript 3)
- RPS6 (ribosomal protein S6)
- LOC102724023 (glutamine amidotransferase class 1 domain containing 3B)
- GNPDA1 (glucosamine-6-phosphate deaminase 1)
- SLC7A11 (solute carrier family 7 member 11)
- RTN4 (reticulon 4)
- RAPGEF6 (Rap guanine nucleotide exchange factor 6)
- LRRC23 (leucine rich repeat containing 23)
- MARK3 (microtubule affinity regulating kinase 3)
- COMMD1 (copper metabolism domain containing 1)
- MSR1 (macrophage scavenger receptor 1)
- PCNX4 (pecanex 4)
- HMGA2 (high mobility group AT-hook 2)
- GOLGA4 (golgin A4)
- PCDH9 (protocadherin 9)
- SSH2 (slingshot protein phosphatase 2)
- VPS8 (VPS8 subunit of CORVET complex)
- PHACTR4 (phosphatase and actin regulator 4)
- NUFIP2 (nuclear FMR1 interacting protein 2)
- CLTC (clathrin heavy chain)
- STXBP4 (syntaxin binding protein 4)
- BAZ2A (bromodomain adjacent to zinc finger domain 2A)
- ATP1B3 (ATPase Na+/K+ transporting subunit beta 3)
- UHMK1 (U2AF homology motif kinase 1)
- MAP1LC3B (microtubule associated protein 1 light chain 3 beta)
- FNIP1 (folliculin interacting protein 1)
- GPATCH8 (G-patch domain containing 8)
- ATP2C1 (ATPase secretory pathway Ca2+ transporting 1)
- ZSWIM6 (zinc finger SWIM-type containing 6)
- USP47 (ubiquitin specific peptidase 47)
- RNF128 (ring finger protein 128)
- MEMO1 (mediator of cell motility 1)
- EIF5B (eukaryotic translation initiation factor 5B)
- LEMD3 (LEM domain containing 3)
- YARS1 (tyrosyl-tRNA synthetase 1)
- EIF4G3 (eukaryotic translation initiation factor 4 gamma 3)
- CCDC88A (coiled-coil and HOOK domain protein 88A)
- PIP5K1A (phosphatidylinositol-4-phosphate 5-kinase type 1 alpha)
- TNRC6C (trinucleotide repeat containing adaptor 6C)
- ARIH1 (ariadne RBR E3 ubiquitin protein ligase 1)
- KIDINS220 (kinase D interacting substrate 220)
- ZNF146 (zinc finger protein 146)
- PMEPA1 (prostate transmembrane protein, androgen induced 1)
- HS2ST1 (heparan sulfate 2-O-sulfotransferase 1)
- EIF4A2 (eukaryotic translation initiation factor 4A2)
- SCFD1 (sec1 family domain containing 1)
- ATP6V0A1 (ATPase H+ transporting V0 subunit a1)
- LRCH3 (leucine rich repeats and calponin homology domain containing 3)
- LARP4 (La ribonucleoprotein 4)
- UBAP2 (ubiquitin associated protein 2)
- CCNT2 (cyclin T2)
- HSPH1 (heat shock protein family H (Hsp110) member 1)
- ANKUB1 (ankyrin repeat and ubiquitin domain containing 1)
- PAFAH1B1 (platelet activating factor acetylhydrolase 1b regulatory subunit 1)
- MAP3K13 (mitogen-activated protein kinase kinase kinase 13)
- PSME4 (proteasome activator subunit 4)
- ABHD3 (abhydrolase domain containing 3, phospholipase)
- RAB3GAP1 (RAB3 GTPase activating protein catalytic subunit 1)
- GLS2 (glutaminase 2)
- ASXL2 (ASXL transcriptional regulator 2)
- BLZF1 (basic leucine zipper nuclear factor 1)

Decreased expression (100):
NLGN1, ZBTB20, PDE4D, SEMA3A, ALDH1A1, SLC2A3, VIM, MMP12, ROBO2, CELF2, DST, ANXA1, TENM3, SLC38A2, CRIM1, AHNAK, TMSB10, LMO7, ERRFI1, NEK7, NAP1L1, MYL12B, ANKRD12, HNRNPA2B1, NEBL,
AKT3, IMMP2L, PCDH7, ERBB4, NR5A2, EGLN1, ADGRG6, MED13L, BCAS3, BIRC3, MGAT4C, KLHL24, DPYD, USP34, TRIO, MDM2, TMEM123, ZNF217, XPO1, EXOC4, RAD51B, TOP2A, YBX3, KDM3A, ARB2A,
PCBP2, AGAP1, EHBP1, TEAD1, RABGAP1L, TFDP2, CXADR, DCBLD2, SMARCC1, SBF2, PGK1, RB1CC1, ZNF292, TXNRD1, RERE, HNRNPH1, RIMS2, SMYD3, PIK3CA, IGF2BP2, OLR1, UAP1, CLDN1, DLC1, CUBN,
ECT2, CMIP, EXOC6B, TNRC6B, ANKRD28, SMURF2, ARL6IP1, FBXL20, ERC1, RSRC1, FOXP1, SMCHD1, CCN2, RAD21, SYNE2, PDGFC, CDK19, MTAP, PHF3, SYT1, CANX, MAML3, TBC1D5, SLC25A36, AHR
